ULK-101_NCI-H1573
Homo sapiens, Harmonizome dataset Tahoe Therapeutics Tahoe 100M Perturbation Atlas

ULK-101 perturbation in NCI-H1573 cell line (Tahoe Therapeutics)

Set type: drug perturbation
Association: gene-drug perturbation associations by differential expression of gene following drug perturbation
Measurement: gene expression by RNA-seq

Increased expression (100):
EGFR, THSD4, ARIH1, SLTM, SEMA3C, PITPNC1, MCTP1, SHANK2, PHLDB2, EFNA5, INTS6, MYO1E, PTPRM, LPP, PDLIM5, AGAP1, ZSWIM6, CEACAM6, RAD51B, CEMIP, ERRFI1, NSUN6, CXCL8, GPRC5A, HOMER1,
CD55, ABL2, SAMD4A, GULP1, NR3C1, HERC4, SMYD3, EGR1, DOCK5, DOCK1, RNF213, BCAR3, FNDC3B, TJP1, EXT1, IMMP2L, TANC2, SIK3, MYOF, DOCK4, HDAC9, NR4A3, SRGAP1, AKAP13, IGF2BP2,
FOXP1, KCNMA1, NEDD4L, FNIP1, EIF2AK2, GOLGB1, ASAP1, NFKB1, AGO3, BMP6, LMO7, CUX1, SP100, LGALS12, ITGA2, KYNU, LRBA, TPM4, HECTD1, SVIL, FZR1, EYA2, BRIP1, ELL2, RASAL2,
EIF4G3, FNDC3A, NSMCE2, SERPINE2, NHS, MCL1, PARP14, RABGAP1L, PDE4D, SMOC1, VMP1, MYO9A, CD163L1, CYSTM1, UGGT2, ATF6, SLC38A2, EHBP1, SPIRE1, CCSER1, TRAPPC9, HIVEP2, LYST, AKAP9, CRIM1

Decreased expression (100):
- ERO1A (endoplasmic reticulum oxidoreductase 1 alpha)
- GAPDH (glyceraldehyde-3-phosphate dehydrogenase)
- TXNRD1 (thioredoxin reductase 1)
- UBC (ubiquitin C)
- MT2A (metallothionein 2A)
- NDRG1 (N-myc downstream regulated 1)
- NAMPT (nicotinamide phosphoribosyltransferase)
- TMSB10 (thymosin beta 10)
- FAM13A (family with sequence similarity 13 member A)
- FTL (ferritin light chain)
- PRRC2C (proline rich coiled-coil 2C)
- PTMA (prothymosin alpha)
- RPS3 (ribosomal protein S3)
- RPS27A (ribosomal protein S27a)
- TPT1 (tumor protein, translationally-controlled 1)
- SEC61G (SEC61 translocon subunit gamma)
- H1-0 (H1.0 linker histone)
- SEMA4B (semaphorin 4B)
- PTGS2 (prostaglandin-endoperoxide synthase 2)
- HSPA5 (heat shock protein family A (Hsp70) member 5)
- RBPJ (recombination signal binding protein for immunoglobulin kappa J region)
- TMEM165 (transmembrane protein 165)
- OGA (O-GlcNAcase)
- MKI67 (marker of proliferation Ki-67)
- PKM (pyruvate kinase M1/2)
- HSP90B1 (heat shock protein 90 beta family member 1)
- KCMF1 (potassium channel modulatory factor 1)
- WDR45B (WD repeat domain 45B)
- P4HA1 (prolyl 4-hydroxylase subunit alpha 1)
- HNRNPU (heterogeneous nuclear ribonucleoprotein U)
- NGLY1 (N-glycanase 1)
- LDHA (lactate dehydrogenase A)
- RUNX1 (RUNX family transcription factor 1)
- KDM3A (lysine demethylase 3A)
- FHIP1A (FHF complex subunit HOOK interacting protein 1A)
- CES1 (carboxylesterase 1)
- RPL37A (ribosomal protein L37a)
- EIF1 (eukaryotic translation initiation factor 1)
- GCLC (glutamate-cysteine ligase catalytic subunit)
- BRWD3 (bromodomain and WD repeat domain containing 3)
- KMT2E (lysine methyltransferase 2E (inactive))
- RNF145 (ring finger protein 145)
- RPL35A (ribosomal protein L35a)
- GSK3B (glycogen synthase kinase 3 beta)
- ZFC3H1 (zinc finger C3H1-type containing)
- CSNK1A1 (casein kinase 1 alpha 1)
- CAV1 (caveolin 1)
- PGK1 (phosphoglycerate kinase 1)
- KANSL1 (KAT8 regulatory NSL complex subunit 1)
- TPD52 (tumor protein D52)
- LOC112694756 (uncharaterized LOC112694756)
- NFE2L2 (NFE2 like bZIP transcription factor 2)
- ARRDC3 (arrestin domain containing 3)
- ADAM17 (ADAM metallopeptidase domain 17)
- RICTOR (RPTOR independent companion of MTOR complex 2)
- MT1X (metallothionein 1X)
- ENO1 (enolase 1)
- HELZ (helicase with zinc finger)
- BRWD1 (bromodomain and WD repeat domain containing 1)
- PHLDA1 (pleckstrin homology like domain family A member 1)
- RTN4 (reticulon 4)
- FTH1 (ferritin heavy chain 1)
- PDE8A (phosphodiesterase 8A)
- SLC38A1 (solute carrier family 38 member 1)
- ZMYND8 (zinc finger MYND-type containing 8)
- TOP1 (DNA topoisomerase I)
- RNMT (RNA guanine-7 methyltransferase)
- ARID2 (AT-rich interaction domain 2)
- DDX17 (DEAD-box helicase 17)
- AKR1C1 (aldo-keto reductase family 1 member C1)
- CAMTA1 (calmodulin binding transcription activator 1)
- KDM2A (lysine demethylase 2A)
- IER3 (immediate early response 3)
- RBM39 (RNA binding motif protein 39)
- LAMB3 (laminin subunit beta 3)
- MYH9 (myosin heavy chain 9)
- ARID4B (AT-rich interaction domain 4B)
- PCBP2 (poly(rC) binding protein 2)
- ADAM9 (ADAM metallopeptidase domain 9)
- ARL6IP1 (ARL6 interacting reticulophagy regulator 1)
- EEF2 (eukaryotic translation elongation factor 2)
- PNISR (PNN interacting serine and arginine rich protein)
- PPFIA1 (PPFI scaffold protein A1)
- SLMAP (sarcolemma associated protein)
- MARF1 (meiosis regulator and mRNA stability factor 1)
- MKNK2 (MAPK interacting serine/threonine kinase 2)
- RPLP1 (ribosomal protein lateral stalk subunit P1)
- RAP1B (RAP1B, member of RAS oncogene family)
- LANCL2 (LanC like glutathione S-transferase 2)
- MARK3 (microtubule affinity regulating kinase 3)
- ROBO1 (roundabout guidance receptor 1)
- GPAT3 (glycerol-3-phosphate acyltransferase 3)
- UBA6 (ubiquitin like modifier activating enzyme 6)
- CSTB (cystatin B)
- NDUFV2 (NADH:ubiquinone oxidoreductase core subunit V2)
- ANKRD37 (ankyrin repeat domain 37)
- NDE1 (nudE neurodevelopment protein 1)
- SCD (stearoyl-CoA desaturase)
- NUP58 (nucleoporin 58)
- ANKRD12 (ankyrin repeat domain 12)
